Organism: Homo sapiens
Source: Enrichr library Sciplex Drug Perturbation Signatures 2025
Set type: genes differentially expressed after treatment with a drug or compound
Resource: https://jaspar.elixir.no/

Up-regulated or higher (500):
PUM1, DFFA, ARIH2, UGDH, SLC1A5, PERP, GPRC5A, ESYT2, DSCAM, LGALS1, ECT2, EPS15, SLC38A2, TMED10, RNF19A, SCUBE2, MDGA2, GDPD1, RPL19, EAPP, NSF, SYT10, NAPEPLD, MELK, RDX,
RPL26, ACVR2B, TMEM150C, RPL30, RAB5A, ATP9A, UBE2E2, GTF2IRD1, KIAA1217, ZKSCAN1, SUPT6H, SERINC5, SLC44A1, CAMSAP1, RPL35A, PRLR, PXDN, RPL36, ENSA, TRIM56, TTC39A, MLXIP, GNAS, SKIL, RPS5,
MPHOSPH9, GANAB, TMEM106B, RPS7, BAIAP2L1, FOXP1, ZNF217, HSH2D, MCM6, RHOBTB3, SPOPL, EGR1, ZMYM5, IFI27, SGCG, VEZT, NRIP1, SF3B3, CD44, RPL18, NAV2, CABLES1, CEP290, IGSF3, ARFGEF1,
MUC1, OPHN1, TLN1, SETD7, SOX4, TMEM123, H3-3B, ZFP36L2, SDC1, GNAI2, SLC25A43, ZBTB20, PNPLA8, ECHDC2, H2AZ1, MGP, PTMA, ATP6V0D1, LRBA, ELAPOR1, MECOM, ZNF75A, RPL18A, ZNF282, THBS1,
MBNL1, SUSD6, UBE4A, SYNJ2, DENND4A, HLA-E, STAP2, ARID5B, DNAJC22, RPS23, AREG, XBP1, NLN, LMCD1, AQP3, MYLIP, MPP7, PARP4, RPL32, CHD4, N4BP2, LMNA, CAMK1D, RPL7L1, PHF20,
RPL12, DHX40, ATRX, KLHL5, HUWE1, RPL10A, SLC35E1, RPS18, EIF4G2, COL4A5, GREB1, SLC35D1, FUT8, SAP30BP, FZD6, TANC2, RPS8, RPL8, IGFBP5, TMBIM6, CLDN4, MSI2, PLSCR1, KMT2C, PPM1A,
PHF21A, TOB1, RPL37, SERPINA3, PRR11, BASP1, RPL14, TFDP2, PDLIM5, ARHGEF3, KMT2E, LAGE3, PIP5K1A, IGSF1, RBM47, MARVELD3, EEIG1, PTPRN2, LIMD1, SMIM44, PTPN21, RPL13A, DNMBP, SCD, MBNL3,
ZNF609, TAOK1, VPS72, VGLL4, SCRN1, CMBL, SH3BP5, PRELID2, TCEAL4, PRKCSH, CPA6, NRG3, RBMX, KIAA0586, ST14, SLC2A10, SMARCC1, ATRNL1, RREB1, RPH3AL, TANK, KRT8, QPRT, LOC102724023, MTREX,
CLASP2, CNOT10, TMSB10, POTEF, PRICKLE2, ASCC1, XIAP, SREBF1, FOXK1, TRIQK, SPTSSB, TPM4, CELSR2, TGFB2, EPRS1, LRP1B, PGRMC1, ACTN1, EZR, RPL4, ANKRD28, PTBP2, CELF1, DNM1, CHST15,
UTRN, ARL6IP1, SQSTM1, CALML5, VMP1, NINL, CTSD, PANK3, RAD23B, ACTG1, MRPS5, SVIL, S100A14, QSER1, FNDC3A, GRHL2, CCND3, ZMYM4, REST, TCFL5, AGPAT3, RPS21, MRRF, DNAAF9, SSBP4,
THEM4, ORAI2, GNB1, BCAS1, NARS1, RPS6, HIP1, RPS27, GIPC1, ZHX2, KYNU, RPL41, ARID4A, UBE2H, ZC3HAV1, SETD5, HACL2, SCYL1, RPS3, ESF1, PGR, PTPRK, MPZL3, ANKIB1, UBE2I,
EIF3E, SEC14L1, NAV1, RPL29, IGF1R, IQCN, TPM1, CERCAM, GSTO2, TCEA2, HSPB1, SEMA4B, MIB1, POLA1, UBTD2, TOM1L1, TNFAIP8, LRP12, RERE, PBX1, KIAA0513, RPL23, MRPL13, SLC50A1, NOCT,
GPATCH8, DDB2, PLEKHA6, RPLP1, TRNAU1AP, N4BP3, ATP2C2, SLC7A2, SMIM14, PARD6B, EPCAM, DSTN, S100A6, HIF1A, BAZ1B, SFTPA2, MEIS2, TRAPPC12, MAGED1, IGBP1, ERBB3, RMND5B, MYADM, UBR5, ZNF430,
TXNIP, SUPT4H1, CMYA5, RPS14, RPS17, RPL34, GNPTAB, ITSN2, CDV3, LPP, ADNP, ATG10, UBE2E1, AK4, RTN3, ID3, CTNND1, TOP2B, SQLE, RAB31, TACC1, KRT80, ANKRD17, MICU1, AMBRA1,
RGS17, SAMD4A, TRIM37, KRT18, MKI67, RACK1, PPP2R2A, MED12L, RPS2, ARTN, XRN2, ITGB1, NDUFB2, MACC1, S100A11, TPX2, WNK1, ZMYND8, SH3D19, GLRA3, B4GALT1, ADGRV1, ASAP2, SIL1, INPP4B,
ZNF562, NF1, CAP1, MARCHF9, PFN1, ELOVL6, RPL15, CXXC5, DYRK1A, FHIT, NMD3, NUP133, ICA1, UFL1, FNDC3B, PRAG1, TAX1BP1, SAMD12, PSMB7, RIMS2, KRT19, NCAPG2, CSRP1, RPS12, ZNF710,
ATP5F1D, MUC16, SP100, AHNAK, EEF1A2, EIF4EBP2, YWHAZ, RPL39, PDCD4, AP3D1, SUPT20H, WASHC4, PABPC1, NUFIP2, MRNIP, BCAS3, REEP3, ANP32A, BCL2, COX6C, ACSS3, NSD3, TBL1XR1, RNF213, PEAK1,
RPS20, FLNA, ARSG, APP, RNFT1, GABPB2, SLC39A6, SLC38A1, ABCA12, PAWR, RPS19, YPEL3, OTUD5, PTPRF, CCDC14, RPL6, VIRMA, LGALS3, INHBA, MYBL2, CLU, RLIM, GPC6, PRXL2A, BRF1,
JUND, FOS, PIK3IP1, NSMCE2, DAAM1, JUP, STC2, CYB561, SEMA3C, CLDN3, PLD3, ELP2, CALR, PNKD, LRMDA, KNL1, BBX, EEF1B2, DCLK1, RPLP0, NCOA3, TGFB1, RPL37A, ARMCX5-GPRASP2, MORF4L2,
NEDD9, PSMB5, STC1, ZNF581, RPL7A, CTNNB1, MUC5AC, FAM120AOS, TAB2, FTH1, ARL15, TPD52, AFF4, WDR59, SRSF11, TTC28, MRPS18B, MAGED2, ITGAV, JAK2, BRWD3, RPL28, GATAD1, ABLIM1, MYO5B

Down-regulated or lower (499):
AAGAB, ABAT, ABCF1, ABHD12, ABHD18, ABL1, ABR, ACACA, ACBD6, ACTR2, ADAMTS19, ADARB1, ADCY9, ADPGK, AFG2A, AHCYL2, AK1, AKAP13, ANKS1B, APBB2, APPBP2, APRT, ARB2A, ARHGAP12, ARHGAP24,
ARID1B, ARID2, ARID4B, ARIH1, ASCC2, ASCC3, ASH1L, ATP11C, ATXN1, ATXN7, ATXN7L1, AUTS2, AZIN1, B3GAT3, BAZ1A, BDP1, BICD1, BIRC6, BMP7, BPTF, BRCA2, BRIP1, BSG, BTBD7, CA12,
CAB39, CALCOCO2, CALCR, CALM1, CAMKMT, CASK, CBL, CCAR1, CCDC137, CCDC47, CCDC91, CCND1, CDC42BPB, CDC73, CDK19, CDK4, CDKAL1, CDYL, CELSR1, CENPP, CEP350, CHCHD3, CHD1, CHD6, CHLSN,
CIP2A, CKAP5, CLIP1, CLSPN, CLTC, CMC2, CMIP, COG5, COX8A, CREBBP, CRIP2, CSE1L, CST3, CTDSPL2, CTNND2, CUL3, CUX1, CYP20A1, CYRIB, DCAF10, DDX18, DDX46, DEK, DENND1A, DENND4C,
DGKH, DHDDS, DHRS7B, DHTKD1, DIP2C, DLG1, DNAJC1, DNM2, DNPEP, DOCK7, DOP1A, DOP1B, DPP8, DROSHA, DSPP, DTNA, DTNB, DYNC1H1, EARS2, EEF1D, EIF3A, EIF3B, EIF3I, EIF4G1, ELOF1,
EML4, EMP2, ENO1, EPN2, ERBB4, ERGIC2, ESR1, EVL, EXOC6B, EXT1, EYA3, EZH2, FAF1, FAM193A, FANCD2, FANCI, FARP2, FARS2, FASN, FBXL17, FBXO34, FDPS, FOXK2, FREM2, FRMD5,
FRYL, FZR1, GALNT11, GALNTL6, GAPDH, GAPVD1, GATA3, GCLC, GCN1, GDI2, GFRA1, GLE1, GLG1, GLYR1, GMDS, GNAI3, GNAQ, GNPDA1, GOLGA3, GPHN, GPHRA, GPR137C, GRB2, GSK3B, GSPT1,
GTF3C1, HDLBP, HEATR5B, HECTD1, HECTD4, HERC1, HIVEP3, HM13, HMGB1, HMGN1, HS6ST3, HSP90AA1, HSP90AB1, IFI6, IGFBP4, ILRUN, INO80, INSIG1, INSR, INTS6, IQANK1, IQGAP1, ITM2B, ITPK1, ITPR2,
IWS1, KAT6B, KATNBL1, KCNK6, KDM2A, KDM4C, KDM6A, KHDRBS1, KIAA0232, KIF13A, KIF14, KLHDC10, KNOP1, KPNB1, LARP4B, LGALS3BP, LLGL2, LMAN2, LRRFIP1, LSM14A, LSR, LTBP1, LUC7L, MACROD2, MALRD1,
MAP3K3, MAP7, MAPKAP1, MARK2, MARK3, MAST4, MCCC2, MCM4, MCM9, MDH2, MED13, MED27, MEF2A, METTL2A, MICU2, MLLT3, MMAB, MON2, MPHOSPH8, MROH1, MTCL2, MTR, MYO5C, MZT2A, NACC1,
NCKAP5, NCOR2, NFAT5, NFIB, NHSL1, NOS1AP, NPAS3, NPDC1, NR2F2, NR6A1, NRF1, NSD1, NSD2, NTN1, NUMB, OGDH, OTUD7A, P4HB, PACS1, PARD3B, PATJ, PBX3, PCCB, PCDH7, PCNT,
PCSK6, PI4KA, PIGL, PITPNA, PITPNC1, PKIB, PKM, PKP4, PLCB1, PLEKHA5, PLXDC2, PLXNA4, PMEPA1, PNISR, POC1B, POLR2L, PPDPF, PPIG, PPM1B, PPM1D, PPM1E, PPM1G, PPM1H, PPM1L, PPP1CA,
PPP1R12B, PPP2R5E, PPP4R3B, PPP6R2, PPP6R3, PRC1, PRKCA, PRKCE, PRKCZ, PRKDC, PRKRIP1, PRMT2, PROC, PSMD1, PSMD12, PSMD2, PSMD4, PSMD5, PTBP3, PTGES2, PTGES3, PTK2, PTPN1, PTPN2, PTPN4,
PTPRG, QRICH1, RAB11FIP3, RAB22A, RAB3GAP1, RAB40C, RAB6A, RABEP1, RABGAP1, RABL6, RAD21, RAD51B, RALGAPA1, RALY, RANBP17, RAPGEF1, RASA2, RASAL2, RASSF8, RBBP6, RBM14-RBM4, RBM4, RBPMS, RC3H2, RCC2,
RCOR1, RFWD3, RFX7, RGS6, RNASE3, RNF115, RNF130, RNF24, RPL35, RPRD2, RPS6KB1, RPTOR, RRBP1, RRP36, RTF1, RYBP, SAP130, SBF2, SBNO1, SCAMP2, SDC4, SEC11A, SEC13, SEC23A, SEC23IP,
SENP5, SENP6, SEPTIN6, SEPTIN9, SETD2, SETD3, SFPQ, SHISA9, SIPA1L1, SIPA1L3, SLC12A2, SLC24A3, SLC25A29, SLC35F5, SMAP1, SMARCA2, SMC4, SMG5, SMYD3, SND1, SNRNP70, SNW1, SNX5, SORT1, SP3,
SPAG9, SPPL3, SREBF2, SRMS, SRP54, SRPK2, SRRM1, SSR3, ST8SIA6, STARD10, STARD13, STAT1, STK24, STRBP, STX8, STXBP5, SULF2, SURF4, SYNCRIP, SYT1, SYTL2, TAC4, TAF3, TAF4, TAPBP,
TASOR2, TBC1D5, TBC1D9, TBL1X, TCF12, TET3, TEX10, TEX2, TFF1, TGOLN2, THADA, THSD4, TIAL1, TLE1, TLK1, TMCC1, TMEM120B, TMEM164, TMEM178B, TMEM181, TMEM245, TMEM64, TMEM87A, TMPRSS4, TMTC2,
TNRC6A, TOM1L2, TOP1, TPD52L1, TPI1, TRAPPC9, TRIM24, TRIM33, TRIP12, TRPS1, TTC17, TTF2, TTLL10, TUBA1B, TUBB4B, UBC, UBE3C, UBN2, UBR2, UBR3, UBTF, USP32, USP9X, VAPB, VAV2,
VCP, VKORC1L1, VRK3, VTI1A, WDHD1, WDR33, WWC1, WWOX, XRCC5, YY1AP1, ZC3H18, ZCCHC7, ZDHHC20, ZER1, ZFAND6, ZFC3H1, ZFHX3, ZHX3, ZMYM2, ZMYND11, ZNF721, ZRANB3, ZSWIM5, ZZEF1

Gene list: MCF7 TACEDINALINE 100NM 24H
